Fingolimod (hydrochloride)_KATO III
Homo sapiens, Harmonizome dataset Tahoe Therapeutics Tahoe 100M Perturbation Atlas

Fingolimod (hydrochloride) perturbation in KATO III cell line (Tahoe Therapeutics)

Set type: drug perturbation
Association: gene-drug perturbation associations by differential expression of gene following drug perturbation
Measurement: gene expression by RNA-seq

Increased expression (100):
MAML2, NPSR1, RPS6, VEGFA, NDRG1, GOLGA4, POTEF, RPS2, MBNL2, FTL, AREG, RPL35A, ESYT2, LCN2, ITGA6, GMDS, GFPT1, RBM39, ANXA1, ERRFI1, P4HB, FAM13A, EEPD1, AKAP9, AGR3,
PTMA, DSTN, PTPN12, P4HA1, KLHL29, TAF15, RPS19, SETD5, CEACAM5, IARS1, GARS1, S100A9, ZCCHC7, RPS21, TNIK, KRT19, MORF4L2, ATF4, FTH1, SYNE2, ERO1A, ANKRD11, KMT2E, S100A6, AGAP1,
FGFR2, PPP2R2A, PPDPF, RPS25, TPT1, RPL27, RAB6A, GRB10, MINDY2, KTN1, ATF5, CUX1, SERF2, AUTS2, SLC2A1, TMSB10, IGF2BP2, DYNLT3, RPS16, CCNY, PPARG, MAP1LC3B, DLC1, HELZ, PICALM,
NUPR1, LLGL2, EGLN3, RBPJ, ARHGAP32, PFN1, PSMA7, HMGA1, TFF2, RPL38, PKM, KLF5, S100P, EIF4G1, WDR45B, MTHFD2, B2M, RAB7A, TTC3, SPAG9, GOLGB1, PGM3, SRP54, PACSIN2, KDM2A

Decreased expression (100):
- HSPA5 (heat shock protein family A (Hsp70) member 5)
- CTNNB1 (catenin beta 1)
- ARL6IP1 (ARL6 interacting reticulophagy regulator 1)
- UBC (ubiquitin C)
- PDIA4 (protein disulfide isomerase family A member 4)
- AHNAK (AHNAK nucleoprotein)
- HSP90AB1 (heat shock protein 90 alpha family class B member 1)
- KRT8 (keratin 8)
- RPS27A (ribosomal protein S27a)
- HLA-E (major histocompatibility complex, class I, E)
- TMC5 (transmembrane channel like 5)
- ITGA2 (integrin subunit alpha 2)
- TXNRD1 (thioredoxin reductase 1)
- AHR (aryl hydrocarbon receptor)
- CTNNA1 (catenin alpha 1)
- SCD (stearoyl-CoA desaturase)
- JUN (Jun proto-oncogene, AP-1 transcription factor subunit)
- PARP14 (poly(ADP-ribose) polymerase family member 14)
- FDFT1 (farnesyl-diphosphate farnesyltransferase 1)
- PLSCR1 (phospholipid scramblase 1)
- CDK12 (cyclin dependent kinase 12)
- DDX5 (DEAD-box helicase 5)
- CANX (calnexin)
- CEACAM6 (CEA cell adhesion molecule 6)
- SPDYA (speedy/RINGO cell cycle regulator family member A)
- EPCAM (epithelial cell adhesion molecule)
- TOP2A (DNA topoisomerase II alpha)
- SLC38A2 (solute carrier family 38 member 2)
- ECT2 (epithelial cell transforming 2)
- YWHAE (tyrosine 3-monooxygenase/tryptophan 5-monooxygenase activation protein epsilon)
- CALU (calumenin)
- CEMIP (cell migration inducing hyaluronidase 1)
- STK24 (serine/threonine kinase 24)
- TNFRSF21 (TNF receptor superfamily member 21)
- ANXA2 (annexin A2)
- VMP1 (vacuole membrane protein 1)
- CDC42BPA (CDC42 binding protein kinase alpha)
- PRSS3 (serine protease 3)
- CTNND1 (catenin delta 1)
- ACTN4 (actinin alpha 4)
- LRRTM4 (leucine rich repeat transmembrane neuronal 4)
- TUBB4B (tubulin beta 4B class IVb)
- ALDOC (aldolase, fructose-bisphosphate C)
- CD55 (CD55 molecule (Cromer blood group))
- ZC3H12B (zinc finger CCCH-type containing 12B)
- ST14 (ST14 transmembrane serine protease matriptase)
- ENO1 (enolase 1)
- VPS13B (vacuolar protein sorting 13 homolog B)
- SENP5 (SUMO specific peptidase 5)
- CAPN8 (calpain 8)
- MANF (mesencephalic astrocyte derived neurotrophic factor)
- LMO7 (LIM domain 7)
- STAT1 (signal transducer and activator of transcription 1)
- ITPR2 (inositol 1,4,5-trisphosphate receptor type 2)
- BCAS3 (BCAS3 microtubule associated cell migration factor)
- KRT17 (keratin 17)
- TMEM45B (transmembrane protein 45B)
- SLC25A24 (solute carrier family 25 member 24)
- EEF2 (eukaryotic translation elongation factor 2)
- PCBP2 (poly(rC) binding protein 2)
- EMP1 (epithelial membrane protein 1)
- VAPA (VAMP associated protein A)
- ASPH (aspartate beta-hydroxylase)
- TRIB1 (tribbles pseudokinase 1)
- SEPTIN9 (septin 9)
- ARHGAP5 (Rho GTPase activating protein 5)
- BRAF (B-Raf proto-oncogene, serine/threonine kinase)
- RNF169 (ring finger protein 169)
- APP (amyloid beta precursor protein)
- ZFP36L2 (ZFP36 like 2 zinc finger CCCH-type)
- TGFBR2 (transforming growth factor beta receptor 2)
- CEMIP2 (cell migration inducing hyaluronidase 2)
- EIF4A1 (eukaryotic translation initiation factor 4A1)
- CD2AP (CD2 associated protein)
- SEL1L (SEL1L adaptor subunit of SYVN1 ubiquitin ligase)
- TNRC18 (trinucleotide repeat containing 18)
- SFPQ (splicing factor proline and glutamine rich)
- ATM (ATM serine/threonine kinase)
- STAU1 (staufen double-stranded RNA binding protein 1)
- HUWE1 (HECT, UBA and WWE domain containing E3 ubiquitin protein ligase 1)
- RPN1 (ribophorin I)
- H1-0 (H1.0 linker histone)
- RPL23 (ribosomal protein L23)
- GSK3B (glycogen synthase kinase 3 beta)
- PLEC (plectin)
- CD164 (CD164 molecule)
- KLF3 (KLF transcription factor 3)
- PTGES3 (prostaglandin E synthase 3)
- IBTK (inhibitor of Bruton tyrosine kinase)
- EXPH5 (exophilin 5)
- SYNCRIP (synaptotagmin binding cytoplasmic RNA interacting protein)
- RAD21 (RAD21 cohesin complex component)
- AHRR (aryl hydrocarbon receptor repressor)
- RSRC1 (arginine and serine rich coiled-coil 1)
- TM4SF1 (transmembrane 4 L six family member 1)
- SLC25A36 (solute carrier family 25 member 36)
- SPIDR (scaffold protein involved in DNA repair)
- ABHD17C (abhydrolase domain containing 17C, depalmitoylase)
- BLTP2 (bridge-like lipid transfer protein family member 2)
- RPL4 (ribosomal protein L4)
